Organism: Homo sapiens
Source: LncRNA2Target, expression changes after lncRNA knockdown or overexpression

Genes that go up (7):
- RPS27AP19 (RPS27A pseudogene 19)
- RPS12P5 (ribosomal protein S12 pseudogene 5)
- MLC1 (modulator of VRAC current 1)
- PSMC1P9 (proteasome 26S subunit, ATPase 1 pseudogene 9)
- MACROD2-IT1 (MACROD2 intronic transcript 1)
- RPL34P1 (ribosomal protein L34 pseudogene 1)
- HNRNPCP8 (heterogeneous nuclear ribonucleoprotein C pseudogene 8)

Genes that go down (19):
ADGRL2, B3GAT3P1, C7orf57, ELOVL2-AS1, FOXR1, ISL1, KCNMB2, MIR1827, MIR645, MIR941-4, OR7E7P, PIP5K1B, POTEG, RN7SL96P, RNU6-1336P, RNU6-335P, RPS3AP34, SLC35D3, UCHL1

Experiment: CAT13 experiment 229
